# BAY1125976_A-427

Organism: Homo sapiens
Source: Harmonizome dataset Tahoe Therapeutics Tahoe 100M Perturbation Atlas
Set type: drug perturbation
Association: gene-drug perturbation associations by differential expression of gene following drug perturbation
Measurement: gene expression by RNA-seq

BAY1125976 perturbation in A-427 cell line (Tahoe Therapeutics)

Increased expression (100):
- HSP90AB1 (heat shock protein 90 alpha family class B member 1)
- SCD (stearoyl-CoA desaturase)
- HSP90AA1 (heat shock protein 90 alpha family class A member 1)
- SERPINB2 (serpin family B member 2)
- PDE4D (phosphodiesterase 4D)
- VIM (vimentin)
- ASPH (aspartate beta-hydroxylase)
- HSP90B1 (heat shock protein 90 beta family member 1)
- NPM1 (nucleophosmin 1)
- TPI1 (triosephosphate isomerase 1)
- TPM3 (tropomyosin 3)
- ANXA1 (annexin A1)
- ENO1 (enolase 1)
- HNRNPA2B1 (heterogeneous nuclear ribonucleoprotein A2/B1)
- DCBLD2 (discoidin, CUB and LCCL domain containing 2)
- RRM2 (ribonucleotide reductase regulatory subunit M2)
- HSPA8 (heat shock protein family A (Hsp70) member 8)
- NAP1L1 (nucleosome assembly protein 1 like 1)
- MTAP (methylthioadenosine phosphorylase)
- HMGA2 (high mobility group AT-hook 2)
- IPO7 (importin 7)
- MYH9 (myosin heavy chain 9)
- PDGFC (platelet derived growth factor C)
- TMSB10 (thymosin beta 10)
- CALR (calreticulin)
- SEMA3A (semaphorin 3A)
- YAP1 (Yes1 associated transcriptional regulator)
- PCDH7 (protocadherin 7)
- EIF4G1 (eukaryotic translation initiation factor 4 gamma 1)
- ACTG1 (actin gamma 1)
- ERRFI1 (ERBB receptor feedback inhibitor 1)
- MYL6 (myosin light chain 6)
- DDX5 (DEAD-box helicase 5)
- AHNAK (AHNAK nucleoprotein)
- BIRC3 (baculoviral IAP repeat containing 3)
- HNRNPA1 (heterogeneous nuclear ribonucleoprotein A1)
- RPL3 (ribosomal protein L3)
- SRRM2 (serine/arginine repetitive matrix 2)
- ADIPOR2 (adiponectin receptor 2)
- DNAJC5 (DnaJ heat shock protein family (Hsp40) member C5)
- NEBL (nebulette)
- DPYD (dihydropyrimidine dehydrogenase)
- HIVEP2 (HIVEP zinc finger 2)
- AREG (amphiregulin)
- PPP1R15A (protein phosphatase 1 regulatory subunit 15A)
- SLC38A2 (solute carrier family 38 member 2)
- MMP12 (matrix metallopeptidase 12)
- EZR (ezrin)
- HDAC9 (histone deacetylase 9)
- SET (SET nuclear proto-oncogene)
- NFE2L1 (NFE2 like bZIP transcription factor 1)
- ITGB1 (integrin subunit beta 1)
- RPS12 (ribosomal protein S12)
- EHBP1 (EH domain binding protein 1)
- STARD4 (StAR related lipid transfer domain containing 4)
- CANX (calnexin)
- EIF1 (eukaryotic translation initiation factor 1)
- MKI67 (marker of proliferation Ki-67)
- NFE2L2 (NFE2 like bZIP transcription factor 2)
- GJA1 (gap junction protein alpha 1)
- INTS6 (integrator complex subunit 6)
- HNRNPU (heterogeneous nuclear ribonucleoprotein U)
- ZSWIM6 (zinc finger SWIM-type containing 6)
- DENND5A (DENN domain containing 5A)
- XPOT (exportin for tRNA)
- AKAP12 (A-kinase anchoring protein 12)
- AGAP1 (ArfGAP with GTPase domain, ankyrin repeat and PH domain 1)
- PMEPA1 (prostate transmembrane protein, androgen induced 1)
- TMEM41B (transmembrane protein 41B)
- TPT1 (tumor protein, translationally-controlled 1)
- PTMA (prothymosin alpha)
- HSPA5 (heat shock protein family A (Hsp70) member 5)
- RPL4 (ribosomal protein L4)
- SMC1A (structural maintenance of chromosomes 1A)
- WWOX (WW domain containing oxidoreductase)
- LOC102724023 (glutamine amidotransferase class 1 domain containing 3B)
- RPL37A (ribosomal protein L37a)
- HSPA4 (heat shock protein family A (Hsp70) member 4)
- SFPQ (splicing factor proline and glutamine rich)
- DDX3X (DEAD-box helicase 3 X-linked)
- EIF4G3 (eukaryotic translation initiation factor 4 gamma 3)
- LOC112694756 (uncharaterized LOC112694756)
- CLTC (clathrin heavy chain)
- CPNE1 (copine 1)
- DSCAM (DS cell adhesion molecule)
- BRCA1 (BRCA1 DNA repair associated)
- SYNCRIP (synaptotagmin binding cytoplasmic RNA interacting protein)
- ZNF146 (zinc finger protein 146)
- STAT1 (signal transducer and activator of transcription 1)
- EEF1A1 (eukaryotic translation elongation factor 1 alpha 1)
- WNK1 (WNK lysine deficient protein kinase 1)
- EIF4G2 (eukaryotic translation initiation factor 4 gamma 2)
- SMYD3 (SET and MYND domain containing 3)
- TCP1 (t-complex 1)
- DSPP (dentin sialophosphoprotein)
- RPS17 (ribosomal protein S17)
- TM9SF3 (transmembrane 9 superfamily member 3)
- RABGAP1L (RAB GTPase activating protein 1 like)
- MAP1B (microtubule associated protein 1B)
- CDC42BPA (CDC42 binding protein kinase alpha)

Decreased expression (100):
- GAPDH (glyceraldehyde-3-phosphate dehydrogenase)
- SLC2A3 (solute carrier family 2 member 3)
- FTL (ferritin light chain)
- PCBP2 (poly(rC) binding protein 2)
- BIRC6 (baculoviral IAP repeat containing 6)
- PABPC1 (poly(A) binding protein cytoplasmic 1)
- ATP5F1B (ATP synthase F1 subunit beta)
- RASAL2 (RAS protein activator like 2)
- MGAT4C (MGAT4 family member C)
- PFN1 (profilin 1)
- RPL35A (ribosomal protein L35a)
- POLR2A (RNA polymerase II subunit A)
- HMGA1 (high mobility group AT-hook 1)
- MED13L (mediator complex subunit 13L)
- HSPB1 (heat shock protein family B (small) member 1)
- ZNF292 (zinc finger protein 292)
- POTEF (POTE ankyrin domain family member F)
- MLLT10 (MLLT10 histone lysine methyltransferase DOT1L cofactor)
- RAB1A (RAB1A, member RAS oncogene family)
- CCNL1 (cyclin L1)
- SYT1 (synaptotagmin 1)
- PUM2 (pumilio RNA binding family member 2)
- FBXO11 (F-box protein 11)
- RBPJ (recombination signal binding protein for immunoglobulin kappa J region)
- TNRC6B (trinucleotide repeat containing adaptor 6B)
- TOP2A (DNA topoisomerase II alpha)
- S100A6 (S100 calcium binding protein A6)
- ARHGAP12 (Rho GTPase activating protein 12)
- TSC22D2 (TSC22 domain family member 2)
- RPS15 (ribosomal protein S15)
- KLHL24 (kelch like family member 24)
- DIP2B (DIP2 acetate--CoA ligase B (putative))
- PHLDA1 (pleckstrin homology like domain family A member 1)
- WDR45B (WD repeat domain 45B)
- VPS8 (VPS8 subunit of CORVET complex)
- ZNF804A (zinc finger protein 804A)
- MON2 (MON2 regulator of endosome-to-Golgi trafficking)
- CDK19 (cyclin dependent kinase 19)
- OXR1 (oxidation resistance 1)
- GSK3B (glycogen synthase kinase 3 beta)
- RPL8 (ribosomal protein L8)
- BTG3 (BTG anti-proliferation factor 3)
- TAF1D (TATA-box binding protein associated factor, RNA polymerase I subunit D)
- PARD3 (par-3 family cell polarity regulator)
- CNOT2 (CCR4-NOT transcription complex subunit 2)
- QKI (QKI, KH domain containing RNA binding)
- AP3S1 (adaptor related protein complex 3 subunit sigma 1)
- RBM39 (RNA binding motif protein 39)
- PPDPF (pancreatic progenitor cell differentiation and proliferation factor)
- NDUFV2 (NADH:ubiquinone oxidoreductase core subunit V2)
- MARCHF6 (membrane associated ring-CH-type finger 6)
- KMT2E (lysine methyltransferase 2E (inactive))
- BRWD3 (bromodomain and WD repeat domain containing 3)
- ARID4B (AT-rich interaction domain 4B)
- THOC2 (THO complex subunit 2)
- CBFA2T2 (CBFA2/RUNX1 partner transcriptional co-repressor 2)
- BCAS3 (BCAS3 microtubule associated cell migration factor)
- AKAP9 (A-kinase anchoring protein 9)
- COG5 (component of oligomeric golgi complex 5)
- BRWD1 (bromodomain and WD repeat domain containing 1)
- MAP1LC3B (microtubule associated protein 1 light chain 3 beta)
- ZMYM2 (zinc finger MYM-type containing 2)
- CNRIP1 (cannabinoid receptor interacting protein 1)
- FUS (FUS DNA/RNA binding protein)
- CXADR (CXADR cell adhesion molecule)
- YBX1 (Y-box binding protein 1)
- KRR1 (KRR1 small subunit processome component)
- MBNL1 (muscleblind like splicing regulator 1)
- RBM3 (RNA binding motif protein 3)
- RPS21 (ribosomal protein S21)
- PER1 (period circadian regulator 1)
- FBXL20 (F-box and leucine rich repeat protein 20)
- HERC4 (HECT and RLD domain containing E3 ubiquitin protein ligase 4)
- PACS1 (phosphofurin acidic cluster sorting protein 1)
- BAZ2A (bromodomain adjacent to zinc finger domain 2A)
- HELZ (helicase with zinc finger)
- CAMKMT (calmodulin-lysine N-methyltransferase)
- ATP11B (ATPase phospholipid transporting 11B (putative))
- APBB2 (amyloid beta precursor protein binding family B member 2)
- MAP3K2 (mitogen-activated protein kinase kinase kinase 2)
- RAB3GAP1 (RAB3 GTPase activating protein catalytic subunit 1)
- NPEPPS (aminopeptidase puromycin sensitive)
- PHIP (PHIP subunit of CUL4-Ring ligase complex)
- TAX1BP1 (Tax1 binding protein 1)
- PIBF1 (progesterone immunomodulatory binding factor 1)
- HLA-A (major histocompatibility complex, class I, A)
- TAPBP (TAP binding protein)
- PPP2R5E (protein phosphatase 2 regulatory subunit B'epsilon)
- HMGB1 (high mobility group box 1)
- TRA2A (transformer 2 alpha homolog)
- PFN2 (profilin 2)
- RALGAPA1 (Ral GTPase activating protein catalytic subunit alpha 1)
- DHX36 (DEAH-box helicase 36)
- FOXM1 (forkhead box M1)
- SESN2 (sestrin 2)
- VAT1 (vesicle amine transport 1)
- NUCKS1 (nuclear casein kinase and cyclin dependent kinase substrate 1)
- WDR43 (WD repeat domain 43)
- PCNX1 (pecanex 1)
- ARID2 (AT-rich interaction domain 2)
